Organism: Homo sapiens
Source: Harmonizome dataset CM4AI KOLF21J CRISPRi Gene Perturbation Atlas
Set type: gene perturbation
Association: gene-gene perturbation associations by differential expression of gene A following perturbation of gene B
Measurement: gene expression by RNA-seq

Increased expression (357):
RSPO3, PAX6, FBN2, HAPLN1, ITGA11, EPHA4, ERP27, FGF17, CXCL13, SMIM31, RNF228, EFCC1, MSX1, PALLD, TMEM88, NR2F2, PIK3C2G, FOXG1, DLX5, LRRC61, SIX3, VSX2, BIRC3, IL22RA1, TMEM213,
PAX2, TBX3, SHISA3, SLIT2, VCAM1, FGF3, ENC1, PRDM1, TDO2, IKZF2, VAX1, TSHZ1, BMP5, P2RX1, PRPH, LTBP1, IL4I1, ZNF503, SOX5, NKX2-1, TEX26, ITGB2, GPC3, GDPD3, GREB1L,
FEZF2, MECOM, SHISA2, DPP10, CLVS1, ID2, ADAMTS6, HESX1, ZFHX4, DLK1, BTG1, ZBTB33, NEBL, CDH11, TLK1, CADM1, NRG1, GJD2, CHRNB3, SLC22A14, EXOC3L4, GMFG, FAM9C, S100G, ID4,
SLCO1B3, PNLDC1, CD300E, TMEM184A, ANKRD30A, TLE4, PCDHB11, MROH2A, ARL4C, TCF12, CLDN9, IL1RN, PCDHA3, CD22, RHOB, FGF8, CCDC87, RLBP1, IL23R, FBRS, LIPC, CLDN2, NR0B1, ECEL1, CDCP2,
OR52A5, MAG, KRT27, PEAR1, OSR2, ANXA10, PTP4A1, PNISR, ADH1A, TLX3, SOX11, FOXA1, GFI1, SPINK6, CLEC3A, DNASE1L2, LIPH, MUC6, DACH1, MGAM2, KIT, MFAP5, PRTG, DNAJC5G, CRYGA,
ATOH7, DIO3, LRRCC1, PRDM13, HLF, MYO1G, MBNL2, THSD1, SEMA3E, MAGEB2, NPNT, C12orf71, PARP3, ARHGEF11, IRF5, CD99, GUCY2F, TLR9, RGPD3, SRSF6, ULK2, APOC3, CLEC4G, MAB21L3, PCDHGA3,
WNT7B, USP3, HAO2, ERVW-1, MUC17, MS4A2, IL19, NRIP1, MEFV, CPA2, BTNL3, QNG1, ANKRD63, DUOX2, VGLL1, CD300LF, WNT7A, PROP1, HMGCS2, SLC6A17, SPINK9, NIPAL4, STING1, PCDH12, ZCCHC12,
SOSTDC1, NCOA5, LHX9, ANKRD42-DT, LRRC37A3, LY6G6D, EXOC1L, SPMAP1, CATSPERH, MEPE, ETV3L, PLA2G5, CTSF, TMA7B, TACR2, FBXO40, FBXO47, ASTL, CFAP47, MAPKAPK2, H3-5, LOC107986837, SGO2, H3C3, SCUBE1,
SYNGR4, SYT7, HCRT, LRRC71, MC5R, TBC1D28, MAPK10, ADAM20, SELL, ANKRD62, FCN1, ZNF474, IFIT1B, PROX2, ABCA13, POU3F2, TGM6, WNT9B, COX8C, ITPKA, APOL1, APOL6, NPAS4, CHRM4, PXT1,
PPEF2, FEZF1, PCDHGB4, APOBEC3A, NACA2, APLNR, TFAP2A, C20orf202, FMO2, CCL27, MYF6, CRABP2, TIGIT, LCT, VAX2, HIP1, TSPAN12, PAX3, ARID5B, DKK1, INSC, GANAB, ZFYVE26, ARK2C, GABRB2,
CSAG3, B3GNT3, PET100, SAMD11, ATP6V0D1, IGFBP5, SLC26A8, GUK1, CDH2, PRSS22, FZD8, PDLIM5, SCRG1, GLI3, DOCK1, CDC25B, MEIS1, EPB41, PCDHGB6, ADGRA3, TFAP2B, CHTF8, ZNF385B, SEMA6D, SIX6,
PTPRD, NOD1, LBR, C5orf47, GPATCH1, DLD, RAX, GPR22, AMH, AGO2, COL11A1, PAMR1, L3HYPDH, CPD, BFAR, CCNYL1, ASTN2, ZIC1, ELL, ZBED8, IL1RAPL1, TSC22D1, TPM1, MUC15, ASPM,
LLPH, PTPN14, IL17RD, CCNJ, SFT2D2, RDX, PCDH18, BCAS3, TRIM38, TRIM24, ZNF423, NRCAM, CNTN4, MIS18BP1, KDM6B, SLC25A37, DGAT2, MEIS2, ABRACL, SP8, C6orf141, PLEKHG1, FBLN7, LHX2, PKD1,
NES, TMEM184C, RAB29, WNT5A, MSI1, ARHGEF28, PSME1, TMEM54, USP47, TP53I11, TAGLN2, DNAJB9, LRRIQ3, ITIH4, FJX1, EFNB1, SENP6, GRIK2, FZD5, TEAD1, THAP2, ANAPC2, CCDC92, ZFP36L2, TRAPPC12,
TJP3, SGF29, KIAA1958, PDE10A, CRCP, PHF21A, NTN1

Decreased expression (146):
- NPM1 (nucleophosmin 1)
- C19orf38 (chromosome 19 open reading frame 38)
- HSPD1 (heat shock protein family D (Hsp60) member 1)
- GABRA1 (gamma-aminobutyric acid type A receptor subunit alpha1)
- TMEM151A (transmembrane protein 151A)
- FKBP6 (FKBP prolyl isomerase family member 6 (inactive))
- MYRF (myelin regulatory factor)
- POU5F1 (POU class 5 homeobox 1)
- DNAJB6 (DnaJ heat shock protein family (Hsp40) member B6)
- GNG3 (G protein subunit gamma 3)
- CLCF1 (cardiotrophin like cytokine factor 1)
- ZNF99 (zinc finger protein 99)
- TMIE (transmembrane inner ear)
- NACAD (NAC alpha domain containing)
- RAD21L1 (RAD21 cohesin complex component like 1)
- CAPS (calcyphosine)
- TUBB1 (tubulin beta 1 class VI)
- INHBC (inhibin subunit beta C)
- TMIGD2 (transmembrane and immunoglobulin domain containing 2)
- OSGIN1 (oxidative stress induced growth inhibitor 1)
- BTC (betacellulin)
- PGM5 (phosphoglucomutase 5)
- GSTP1 (glutathione S-transferase pi 1)
- PPBP (pro-platelet basic protein)
- TRPM1 (transient receptor potential cation channel subfamily M member 1)
- TNNT2 (troponin T2, cardiac type)
- NAT16 (N-acetyltransferase 16 (putative))
- CLPSL1 (colipase like 1)
- PFKFB1 (6-phosphofructo-2-kinase/fructose-2,6-biphosphatase 1)
- EVA1A (eva-1 homolog A, regulator of programmed cell death)
- SPATS2L (spermatogenesis associated serine rich 2 like)
- PHOX2A (paired like homeobox 2A)
- CMKLR1 (chemerin chemokine-like receptor 1)
- ACSL1 (acyl-CoA synthetase long chain family member 1)
- SLC1A5 (solute carrier family 1 member 5)
- SPRR2F (small proline rich protein 2F)
- PSPN (persephin)
- NOP53 (NOP53 ribosome biogenesis factor)
- CFAP141 (cilia and flagella associated protein 141)
- KCNA3 (potassium voltage-gated channel subfamily A member 3)
- LRRC24 (leucine rich repeat containing 24)
- CRYBA1 (crystallin beta A1)
- CHRNA10 (cholinergic receptor nicotinic alpha 10 subunit)
- SEMA3G (semaphorin 3G)
- ITGB7 (integrin subunit beta 7)
- SLCO2B1 (solute carrier organic anion transporter family member 2B1)
- CALR3 (calreticulin 3)
- CD52 (CD52 molecule)
- CNTN1 (contactin 1)
- WDR93 (WD repeat domain 93)
- CYCS (cytochrome c, somatic)
- UBC (ubiquitin C)
- NUDT4B (nudix hydrolase 4B)
- NACA (nascent polypeptide associated complex subunit alpha)
- PPP1CC (protein phosphatase 1 catalytic subunit gamma)
- TMEM50A (transmembrane protein 50A)
- DCTN3 (dynactin subunit 3)
- RPL23A (ribosomal protein L23a)
- PLCG2 (phospholipase C gamma 2)
- COL8A1 (collagen type VIII alpha 1 chain)
- RPL5 (ribosomal protein L5)
- IFITM1 (interferon induced transmembrane protein 1)
- DHX9 (DExH-box helicase 9)
- VIM (vimentin)
- GYPC (glycophorin C (Gerbich blood group))
- GCSH (glycine cleavage system protein H)
- RPP25 (ribonuclease P/MRP subunit p25)
- NUDT16L1 (nudix hydrolase 16 like 1)
- EHMT1 (euchromatic histone lysine methyltransferase 1)
- SH2D5 (SH2 domain containing 5)
- DNAJC2 (DnaJ heat shock protein family (Hsp40) member C2)
- GPR176 (G protein-coupled receptor 176)
- ZDHHC3 (zDHHC palmitoyltransferase 3)
- SKIL (SKI like proto-oncogene)
- CYS1 (cystin 1)
- LRRTM1 (leucine rich repeat transmembrane neuronal 1)
- SF3B1 (splicing factor 3b subunit 1)
- PCDHB3 (protocadherin beta 3)
- RDH12 (retinol dehydrogenase 12)
- RABGAP1L (RAB GTPase activating protein 1 like)
- NUP155 (nucleoporin 155)
- UCHL1 (ubiquitin C-terminal hydrolase L1)
- SNRPA1 (small nuclear ribonucleoprotein polypeptide A')
- PLA2G4A (phospholipase A2 group IVA)
- LSM8 (LSM8 homolog, U6 small nuclear RNA associated)
- RPL15 (ribosomal protein L15)
- SEC23IP (SEC23 interacting protein)
- LHX1 (LIM homeobox 1)
- SMIM10L1 (small integral membrane protein 10 like 1)
- ZNF664-RFLNA (ZNF664-RFLNA readthrough)
- IQGAP2 (IQ motif containing GTPase activating protein 2)
- MIF (macrophage migration inhibitory factor)
- TYMS (thymidylate synthetase)
- ATXN10 (ataxin 10)
- MRPS26 (mitochondrial ribosomal protein S26)
- DPF3 (double PHD fingers 3)
- SERF1B (small EDRK-rich factor 1B)
- CD24 (CD24 molecule)
- THOC5 (THO complex subunit 5)
- ZC3H7A (zinc finger CCCH-type containing 7A)
- NKX3-1 (NK3 homeobox 1)
- NDUFAF8 (NADH:ubiquinone oxidoreductase complex assembly factor 8)
- CCDC68 (coiled-coil domain containing 68)
- SBK2 (SH3 domain binding kinase family member 2)
- MTLN (mitoregulin)
- TOMM7 (translocase of outer mitochondrial membrane 7)
- CERT1 (ceramide transporter 1)
- CMAS (cytidine monophosphate N-acetylneuraminic acid synthetase)
- KCTD8 (potassium channel tetramerization domain containing 8)
- ZMAT3 (zinc finger matrin-type 3)
- LAMTOR3 (late endosomal/lysosomal adaptor, MAPK and MTOR activator 3)
- PAQR3 (progestin and adipoQ receptor family member 3)
- COL25A1 (collagen type XXV alpha 1 chain)
- COX16 (cytochrome c oxidase assembly factor COX16)
- DCLK1 (doublecortin like kinase 1)
- E2F1 (E2F transcription factor 1)
- ZNRD2 (zinc ribbon domain containing 2)
- UBE2E2 (ubiquitin conjugating enzyme E2 E2)
- FBXO4 (F-box protein 4)
- GLE1 (GLE1 RNA export mediator)
- EIF3B (eukaryotic translation initiation factor 3 subunit B)
- NAPA (NSF attachment protein alpha)
- JARID2 (jumonji and AT-rich interaction domain containing 2)
- DESI1 (desumoylating isopeptidase 1)
- TPI1 (triosephosphate isomerase 1)
- PLXDC2 (plexin domain containing 2)
- EEF1D (eukaryotic translation elongation factor 1 delta)
- PTRH1 (peptidyl-tRNA hydrolase 1 homolog)
- RPL35 (ribosomal protein L35)
- ZNF282 (zinc finger protein 282)
- PPP1R14B (protein phosphatase 1 regulatory inhibitor subunit 14B)
- CDC123 (cell division cycle 123)
- RPL11 (ribosomal protein L11)
- DDT (D-dopachrome tautomerase)
- CHUK (component of inhibitor of nuclear factor kappa B kinase complex)
- GCAT (glycine C-acetyltransferase)
- TANC1 (tetratricopeptide repeat, ankyrin repeat and coiled-coil containing 1)
- PDCL3 (phosducin like 3)
- MYO1B (myosin IB)
- EPHB6 (EPH receptor B6)
- DUT (deoxyuridine triphosphatase)
- KIZ (kizuna centrosomal protein)
- NFYB (nuclear transcription factor Y subunit beta)
- RAB5IF (RAB5 interacting factor)
- NKRF (NFKB repressing factor)
- SPRYD4 (SPRY domain containing 4)

Gene set: POU5F1B
